BRD-K58836556
Homo sapiens, Harmonizome dataset LINCS L1000 CMAP Chemical Perturbation Consensus Signatures

Set type: small molecule perturbation
Association: gene-small molecule associations by differential expression of gene following small molecule perturbation
Measurement: gene expression by L1000 assay

Increased expression (194):
KANK1, RPP38, CNNM1, INPP5D, TBC1D9B, ERBB4, VAV3, LNPEP, CSDC2, EPB41, UBE2J1, ATP5F1D, KCNA3, MAP2K2, P2RY2, TNFRSF17, FLI1, RNF123, RAC2, SLC15A3, CTNND1, ALAD, SAMHD1, GMEB1, ATF7IP,
NUP133, TLN1, AKAP17A, KRI1, E2F4, BCL11A, RPS28, SIRPB1, QTRT1, MTAP, DDOST, ADAM10, DNAJC11, AJAP1, LIMK2, ECSIT, CSF2RB, FOXE3, FUT8, SQOR, CCDC51, PILRB, AP3D1, TMCC2, DNAAF5,
ADISSP, HIGD2A, AIRE, MS4A2, CPSF1, GATA2, AMBRA1, MZB1, EREG, ADAMTSL3, PPP4R3A, GFI1B, CDC37, CES3, CCKBR, MYO3A, INAVA, STK38L, GLE1, PNOC, PRTN3, RPL8, RNF115, RASGRP1, SRM,
PPCDC, P4HB, KIR3DL3, RRAGA, CACTIN, ADAP1, JCAD, SNAPC4, PIP5K1B, MLLT3, CTBP2, AKT2, CLXN, STX11, LMTK2, TESPA1, ZNF692, CHD1L, DFFB, TOP1, ASIC3, CNOT3, INTS11, MACROH2A1, UPF2,
LMNB2, CSF3R, POLRMT, KCNJ6, RAD23A, NOC2L, CHD2, DRD5, KLHL9, KAT2A, TNRC6B, SAP18, BTBD2, CAPN11, HMGB1, MMP12, BBC3, ELL, ALDH1B1, HMBS, DOK3, PRMT2IP, PMAIP1, CD74, HTR6,
NCLN, HSF1, COL8A1, DHX32, THOP1, WDR74, PILRA, RFX1, SLC6A12, PIK3CG, HBS1L, DESI1, COPE, CASP5, ARMC7, KDM5B, AGTR2, ADAM19, SLC6A8, NLRP2, EVL, IL4R, CDC34, PCBP3, BIK,
LCP2, IREB2, FKBP2, KCNC1, UBE2Q1, ARHGEF16, CDKN2A, CXCL5, KLC2, KCNJ14, BAHCC1, SYN3, LOXL1, UBE2H, CEBPD, HLA-E, RNF208, TFDP1, P2RX1, OSM, ACVR2B, SLC2A9, PLAA, HSPA2, LYN,
BARX1, IFIH1, GYPC, THEMIS2, TOMM40, RAB3B, EIF3D, SLC16A3, UCP1, TOPORS, SLC7A1, ACTN1, RXRA, GJD2, PAIP2B, PARD3, TADA2A, CBLC, B3GNT2

Decreased expression (216):
TIMM17B, NUP93, WIF1, MEAF6, PPP2R5A, CLEC3B, LYRM1, NUP88, LSM6, MARCHF1, DERL2, TPK1, CFH, CMC2, PPIH, PQBP1, SNRPG, TMEM208, KLHDC4, AKT1, GPKOW, MCUR1, MAGED2, CRTAP, MAGEL2,
NSG2, NCALD, RNF5, PCOLCE2, TRMT61B, CYB561, DUSP12, VBP1, COX7A1, KAZALD1, PRAF2, TMEM165, PRKAG1, GLB1, MDK, HAT1, BDH2, C1QL1, KLHL36, PCOLCE, PGRMC1, TIPARP, PMF1, SLC19A2, FN3KRP,
KANSL2, SEMA4F, NDUFB11, CRIP1, HADHA, PANK2, HCCS, HSBP1, GHR, RAN, ATP6V0A4, EIF2B5, SNRNP27, ZFHX2, GRIK2, FYN, TBC1D19, SLC25A16, ECI2, CXXC4, TGFB3, HHAT, VEZF1, MRTFB, LSM5,
MFAP4, UBFD1, BBS10, POGLUT2, SLC25A24, WSB2, IST1, APOLD1, PTPN2, WDR45, SEPTIN7, TMT1A, LAPTM4A, PIGK, ADAM12, NFU1, ACTR6, SYNM, LAGE3, SSX1, EXOC7, MAD2L1BP, CYP1B1, CIRBP, FZD1,
SLC38A6, GOLM1, UBE2D1, TRAPPC4, GLT8D2, ANPEP, ATRAID, TM4SF1, TIMP2, POP5, NAB1, PDE2A, ATP6AP1, CCDC181, DOCK1, PYGO1, WWP2, ACVR1, CLEC2B, PLA2G2A, F8, MRE11, NPAT, P3H4, LEPROTL1,
VASH2, UAP1, CHMP7, PPP1R2, PHTF2, IL6ST, POLR2H, ANK2, NHS, MLX, ATP6V0B, CPS1, NAIP, THNSL2, GINS2, LYRM9, ORMDL2, CLEC10A, EIF4A1, CCDC92, RTN1, ECHS1, SDF2, SEC24C, KRABD4,
SLC38A7, EFNB3, COX7A2, FKBP9, CAND2, COQ3, DAB2, HFE, FZD10, HOMER1, SUPT7L, NPTX1, CYTL1, MAB21L1, TPST1, KBTBD2, ABAT, SLC10A3, CIDEA, TMSB15A, GAD1, NAAA, DDR2, TUBB2B, ATP6V0E1,
PMCH, PCDHA9, PDK3, LSM1, ADAMTS9, BDKRB1, SCML2, ZNF586, SEMA6D, C1orf50, TSPAN3, GABARAPL2, COA1, ALG3, NCBP2, PEX19, UBE2L6, ARF3, ATP5PB, TRAPPC2L, FRG1, VPS72, SLC35F5, DIABLO, IDH3G,
RPA3, FEZ2, EDC4, FGF3, GNG10, CRCT1, SS18L2, CIAO2B, MAGEA1, DEK, IL1R1, GPR19, CRABP2, NRAP, DNAJC12, NAT1
